# 7d TLB

Organism: Rattus norvegicus
Source: Enrichr library TG GATES 2020
Set type: genes differentially expressed in rat or human cells and tissues after a compound
Resource: https://toxico.nibiohn.go.jp/english/

Genes (57):
- Aldh1a1 (aldehyde dehydrogenase 1 family, member A1)
- Dgkd (diacylglycerol kinase, delta)
- Sult2b1 (sulfotransferase family 2B member 1)
- Msra (methionine sulfoxide reductase A)
- Tifa (TRAF-interacting protein with forkhead-associated domain)
- Hnrnpu (heterogeneous nuclear ribonucleoprotein U)
- Foxa3 (forkhead box A3)
- Gtpbp4 (GTP binding protein 4)
- Akr7a3 (aldo-keto reductase family 7 member A3)
- Abcg8 (ATP binding cassette subfamily G member 8)
- Tstd3 (thiosulfate sulfurtransferase like domain containing 3)
- Trim47 (tripartite motif-containing 47)
- Fbxw7 (F-box and WD repeat domain containing 7)
- Trim65 (tripartite motif-containing 65)
- Traf6 (TNF receptor associated factor 6)
- IFI211
- Spin2b (spindlin family member 2B)
- Zfp955a (zinc finger protein 955A)
- Pim3 (Pim-3 proto-oncogene, serine/threonine kinase)
- Adgrv1 (adhesion G protein-coupled receptor V1)
- RT1-Ba (RT1 class II, locus Ba)
- Sox6 (SRY-box transcription factor 6)
- Tmem184c (transmembrane protein 184C)
- Inhbe (inhibin subunit beta E)
- Crebl2 (cAMP responsive element binding protein-like 2)
- Ugt2b (UDP glycosyltransferase 2 family, polypeptide B)
- Bcl6 (BCL6, transcription repressor)
- Hid1 (HID1 domain containing)
- Cldn10 (claudin 10)
- Nsun4 (NOP2/Sun RNA methyltransferase 4)
- Sall1 (spalt-like transcription factor 1)
- Ifgga2l1 (interferon-gamma-inducible GTPase 2 like 1)
- Nupr1 (nuclear protein 1, transcriptional regulator)
- Birc5 (baculoviral IAP repeat-containing 5)
- Abcc3 (ATP binding cassette subfamily C member 3)
- Gfra1 (GDNF family receptor alpha 1)
- Ephx1 (epoxide hydrolase 1)
- Efna5 (ephrin A5)
- Smad7 (SMAD family member 7)
- Ugt2b1 (UDP glucuronosyltransferase 2 family, polypeptide B1)
- Leng1 (leukocyte receptor cluster member 1)
- Selenop (selenoprotein P)
- Pggt1b (protein geranylgeranyltransferase type I subunit beta)
- Aldh1a7 (aldehyde dehydrogenase family 1, subfamily A7)
- Tsc22d1 (TSC22 domain family, member 1)
- Ankrd13c (ankyrin repeat domain 13C)
- Tnfaip2 (TNF alpha induced protein 2)
- App (amyloid beta precursor protein)
- Cyp2j4 (cytochrome P450, family 2, subfamily j, polypeptide 4)
- Slco1a4 (solute carrier organic anion transporter family, member 1a4)
- Elovl2 (ELOVL fatty acid elongase 2)
- Foxm1 (forkhead box M1)
- Lox (lysyl oxidase)
- Abcc9 (ATP binding cassette subfamily C member 9)
- Esrrg (estrogen-related receptor gamma)
- Mms22l (MMS22-like, DNA repair protein)
- Gsta3 (glutathione S-transferase alpha 3)
